Cell-essential genes in D-423MG
Homo sapiens, BioGRID ORCS

Genes with a Scaled Bayesian Factor (BF) greater than 0 were identified as fitness genes (hits) for this cell line in this CRISPR screen. The modified BAGEL analysis computed gene-level BFs by the sgRNAs by averaging them instead of summing them. A 5% FDR threshold was used.

Cells: D-423MG (Glioblastoma Cell Line)
Setup: Timecourse, 14 Days
Phenotype: cell proliferation
Library: Human CRISPR Library v.1.1 (CRISPRn, knockout, Cas9)
Format: Pool, negative selection
Genes scored: 17995
Analysis: BAGEL
Hit criterion: Score.1 (Bayes Factor) > 0.0
Study: Behan FM (2019), PMID 30971826

Hits (1940):
KIF11, IMP3, IARS1, HSPE1, HSPA9, H2BC7, FAM86B1, ENO2, EIF4E, EIF3A, EIF1AX, EEF1A1, ECD, DHDDS, DDX49, DAD1, CSE1L, CHMP2A, CDC16, CCT4, BCL2L2-PABPN1, ATP5F1D, ATP5F1A, ARIH1, ANAPC1,
ABCE1, WDR43, VARS1, UBE2I, UBA52, POLR1F, SRSF3, SRSF2, SRP54, SPC25, SNRPG, SNRPF, SNRPE, SNRPD3, PRELID3B, SF3B5, SF3B6, SF1, RUVBL2, RSL24D1, RRM1, RPSA, RPS8, RPS4X, RPS3,
RPS28, RPS23, RPS19, RPS18, RPS15, RPL8, RPL5, RPL37A, RPL36A, RPL21, RPL18A, RPL17, RPL15, RPL13, RPL11, RGPD6, RBX1, RBM14, PUF60, PSMA7, PSMA2, PRPF31, PRMT1, PPWD1, PPIL2,
PPIA, POLR3A, POLR2K, POLR2B, POLR2A, POLD1, PHF5A, PHB1, NUDT21, SNU13, NELFCD, NEDD8, MED6, MED14, MAK16, LSM3, FAU, COPB1, AARS1, PPP4C, HAUS1, GTPBP4, RPS20, TBL3, WDR74,
MED11, CTDP1, ATP6V0C, RPL3, MARS1, CKAP5, ERCC3, EIF2B2, TOP2A, SUPT5H, SAMM50, SPOUT1, CCT3, SNRPD2, PRELID1, NARS1, EIF3D, NOP56, NPIPA5, LSM2, UBL5, PRPF38A, PLK1, LONP1, NDUFC2-KCTD14,
RPL36, DDX56, PKMYT1, PSMA3, LYRM4, CNOT3, SBDS, SMC5, RPL26, NDUFB9, PRAMEF5, MED27, CPSF3, PSMG4, PRPF19, RBM39, ORC6, COPB2, NUP133, RPL4, RPS11, NUBP1, RCC1, SF3B4, HMGCS1,
CDK1, XRCC6, PHB2, RPAP1, PSMA6, KIF23, USP39, SEC13, SARS1, BIRC5, YARS1, SPC24, SF3B3, ISCU, EIF3B, AARS2, GINS4, PSMB3, PCNA, NSL1, KIN, TTC27, DBR1, LSM5, CDC23,
METTL16, NEDD1, GSPT1, NUTF2, VPS25, RPA3, POP1, SF3A3, NOP58, HNRNPK, LSM7, EIF3F, MRPL17, DDX47, GPN1, VCP, NOL8, BUB3, CDT1, MED4, EIF4A1, WDR75, NDUFA11, NPLOC4, THOC2,
HAUS3, SART3, CDC27, YJU2, ALYREF, CENPM, RBM17, ARL2, FARSB, SRP19, TICRR, CDK9, NCBP2, CDK7, MDN1, SEPSECS, NIP7, ESPL1, SAE1, RPS12, KPNB1, TOP1, UPF2, CDC7, RPL13A,
RPS7, LAS1L, WEE1, INTS9, SNRPA1, LTO1, AURKB, CSNK1A1, PDCD7, MFAP1, RPS15A, NCAPG, RPS21, PAFAH1B1, PSMB5, ALG2, TCP1, SEH1L, ERH, GTF3C4, RPL35, PSMD11, EIF4A3, COPS5, XAB2,
TBCB, RSL1D1, ATP6V1B2, RACK1, TIMM10, TOP3A, PAK1IP1, ZPR1, LUC7L3, TUBGCP4, RRN3, PSMB4, HSCB, GPN2, AFG2B, ELOB, RPF1, AQR, SRSF7, WDR1, SNRPD1, HAUS5, UBE2M, NCBP1, CRNKL1,
NDUFB10, U2AF1, EIF2B4, ZNF574, EIF3CL, CPSF2, NAA15, RPL23A, RPL12, RPL31, SNRNP200, DDX21, LSM4, OGT, RPS14, PWP2, DDX54, SKIC8, MOB4, NDOR1, SMNDC1, SOD1, SUPT6H, CHCHD4, SNUPN,
COPS2, RPS6, AAMP, ARF4, XRCC5, PES1, GUK1, RPL23, PSMC6, PSMD3, WDR33, RBMX, RPS5, GINS1, LETM1, UBTF, DHX9, WDR82, DTL, GTF2A2, PRC1, CARS1, RPP25L, RPL10A, PSMA5,
ALG1L1P, EIF4G2, TARS1, MED30, SSRP1, ABCB7, FCF1, POLR3B, MRPL38, TUBA1B, USPL1, DAP3, GMPPB, GPX4, RPL27A, EEF2, FIP1L1, RABGGTB, NAPG, CHAF1B, NIFK, ACTL6A, THOC5, SUPV3L1, PRPF8,
MAD2L1, METAP1, POLR2G, GGPS1, ALG1, INCENP, TIMM9, MARS2, PFDN6, NSF, PRPF38B, THOC3, TUFM, COPA, SMC6, INTS2, EIF6, INTS11, NDUFC1, TUBB, MRPL23, SNW1, NAA38, DDX10, CENPC,
PSMD4, NUP88, TSG101, NDUFB7, GINS2, NDUFS5, CCT8, EFL1, NAT10, ATP6V1A, DHX36, NDUFS2, CENPA, POLR2F, SPCS3, SMU1, ERCC2, RAN, DTYMK, UFD1, MRPL44, PPAN, DDX20, SRSF1, RPL32,
CDC45, EIF2S3, DUT, EIF2B5, TRIM37, ATP2A2, NDUFAB1, RPL19, HJURP, RAB18, EXOSC2, LAMTOR3, COPE, ZBTB35, WDHD1, DHX33, RRS1, HDAC3, BANF1, PHAX, TRAPPC3, TOMM22, MTBP, KAT8, DKC1,
BRF2, RPL24, RRM2, PAM16, SMC4, POLR1B, GTF2E2, CCT7, CDC123, RPA2, WARS1, SUPT16H, RPS9, PSMB7, PPP1CB, KIF5A, MED31, POLR2I, TRNT1, TUT1, TSR2, ANAPC10, CDC20, RPF2, MCM3AP,
UXT, POLR1A, SKP1, SNAPC2, HNRNPL, CDIPT, WDR77, PWP1, EXOSC4, NSMCE2, SLC35B1, POLE2, HEATR1, MFN2, YTHDF2, DDX5, STEEP1, SSU72, KARS1, RINT1, SRBD1, HNRNPU, CENPK, ABT1, CPSF6,
ATP6V1E1, COPZ1, RARS1, CENPN, PMF1-BGLAP, SF3A2, RPS16, UBR4, MZT1, MAP3K7, RANGAP1, ELP1, RRP7A, CLP1, PTAR1, NOL7, TEX10, YBX1, SCAP, LARS1, EXOSC6, SDE2, MCM2, GEMIN8, POLR3F,
MCM5, RPL35A, KIF18A, RACGAP1, TRMT112, NUS1, NAA50, PSMB2, DARS1, BUD23, POLR2D, MYC, POLR2H, SNRNP70, RFC5, ATP6V1D, ACTR10, RPS2, KCTD10, PPP1R12A, H2AC19, CDK11A, EPRS1, RPL6, SPRTN,
GTF2B, POLR1C, COX6C, DNMT1, UQCR10, PSMC3, NDUFB3, GLRX5, PSMA1, TIMELESS, DPH3, PDRG1, NUP93, UTP15, XRN2, MRPL41, STX4, TXNL4A, HNRNPH1, NAPA, SMC2, ATP6V1C1, RTF2, EIF3G, SDAD1,
POLR2L, POLD2, SCFD1, SYVN1, TUBGCP3, THOC7, ATP6V0D1, H3C14, TP53RK, USP5, DDB1, CCT2, EIF2B3, POLR2C, CRCP, TRAPPC2, MYBBP1A, NSMCE3, ARMC5, PPP2R1A, CIAO3, DDX3X, U2AF2, MCTS1, NOL6,
PCBP2, INTS4, RPP21, H2BC9, RPLP0, EFTUD2, MRPL57, WDR70, NOC2L, HTATSF1, TTC4, SDHC, RCL1, SEPHS2, GRPEL1, TSLIG1, ATP5PO, PLGLB2, CHEK1, DNAJA3, CFLAR, NARS2, XPO1, RPL30, NSMCE1,
FDX2, GARS1, ARCN1, CCNA2, ATP5F1C, CINP, DONSON, PSMA4, TXN, NOP16, CLNS1A, GNL3, TOPBP1, MRPL35, KRTAP5-10, NDUFA8, RNMT, MEPCE, WDR18, RNGTT, MCM6, NOP10, MRTO4, PPA1, SNRNP25,
EIF3H, RRP1, SNRPB, RPS27A, MAT2A, HYPK, HAUS4, ENY2, TRIM49D1, UTP4, NCAPG2, NDUFA13, CIAO1, POLR3C, POLR1G, ARFRP1, PCID2, FZR1, RRAGA, CDC73, PGAM1, UBA2, THG1L, EXOSC5, MRPL9,
DDOST, RB1CC1, CHERP, BRIX1, MTREX, UBA6, RPP38, SACM1L, TAF1C, HSPD1, EIF3E, DYNLRB1, PFDN2, KIF4A, MCM4, EIF5B, NUP85, TAF1B, TMED10, HAUS7, INTS7, SF3B2, BCS1L, NDUFA3, TMA16,
NDUFB4, NDUFA9, COX6B1, GOLGA8R, RAD17, DYNC1I2, AFG2A, BAP1, SRF, SETDB1, MRPL43, RPL37, NDUFS1, PDCD11, RPL14, VIRMA, PCBP1, SIN3A, MTG2, RBBP4, HAUS2, H2BC3, ATR, SAP30BP, NDC80,
RPLP1, PSMD6, TPR, KANSL2, RPS24, FMC1-LUC7L2, EIF3J, KCMF1, CYC1, VCY, PELP1, ISG20L2, ITGAV, TFAM, INTS3, PSMD12, RFC3, TUBGCP6, NOL9, CDK4, TSR1, MRPL47, URI1, FAM50A, RPP30,
GNB1L, SMG6, MMGT1, ARPC4, SNAPC3, MPHOSPH10, NOL10, SYMPK, UTP23, SAP18, AMY1B, ZNF407, TRAPPC11, MRPS21, CCNK, FCGR1BP, NRDE2, YKT6, NDUFA6, RPL27, QARS1, GRB2, NHP2, STX5, YARS2,
MED28, CDC5L, H2BC4, DIMT1, POLE, PLRG1, EIF2S2, FARSA, NUCLEOLIN, PPP1R8, EIF3I, C19orf53, CDC42, POLR1H, TOMM20, CXXC1, CIAO2B, GTF2E1, SLU7, TRMT5, ISCA1, WDR83, MRPL34, RPLP2, NRF1,
NUBP2, RRP12, PSMD13, MRPS14, CUL3, DDX18, CENPE, ANLN, MRPS18A, BARD1, PSMD7, CHMP4B, RTCB, EIF5A, TUBA1C, IMP4, PRIM1, CHAF1A, UTP20, FNTA, ELOC, RNF103-CHMP3, KRTAP5-6, CTPS1, SPCS2,
TRAPPC8, AGAP5, NUP43, MMS19, NUP155, OSGEP, NDUFAF3, NUF2, MRPL36, UPF1, BUB1B, CSTF3, NUP214, CTDSP2, RFC2, NOP14, VMP1, RPL18, EXOSC3, RPL34, THOC1, YRDC, POP7, UQCRC2, PIK3R4,
DHX37, RFC4, SFPQ, CCT6A, CHMP6, MRPL37, SON, CSTF2, LRPPRC, MED26, ATP5MG, ECT2, PDSS1, EIF2S1, GTF2F2, NKAP, VPS18, SUPT4H1, STARD7, RRP9, FNTB, HCFC1, BRF1, METAP2, INTS6,
ZNF335, CTR9, UTP18, NHLRC2, MRPS34, SNF8, GTF3C5, DNM1L, CTCF, PREB, BYSL, DHX30, PDPK1, FUBP1, TPX2, NGRN, ZNHIT2, TRAPPC1, PLK4, WDR12, LCE1E, PSMB6, SNAP23, GTF3C1, PISD,
ELL, ADAR, MRPL50, DCTN3, KDSR, NUP160, STX18, GEMIN5, COPS8, KRTAP4-11, SF3B1, COA5, CTNNBL1, SRPRB, GRWD1, NUP62, NDUFV1, CEP192, SYS1, RPS13, DHX16, PRPF6, NSMCE4A, NLE1, ZWINT,
GOSR2, NFS1, RBBP8, POLR2E, FDXR, MIS18BP1, RFT1, NDUFC2, PGK1, AFG3L2, LSM10, LSM11, QRSL1, ADH5, CCT5, RTN4IP1, SNRNP27, RPL7L1, ELAC2, UTP6, DDX59, CDC6, PKM, ANAPC5, NRBP1,
EXOSC1, RPA1, LCMT1, HSPA13, PTPN23, MTOR, MRPS18C, TANGO6, RBM22, ORC1, ACTR2, NCAPH, ERCC6L, ANAPC4, TOMM70, TFIP11, DNAJC17, SDHB, ILF3, SS18L2, EXOSC8, CENPW, RIOK1, BANP, ZNG1A,
PMF1, IPO11, R3HDM2, VPS16, H3C8, MRPL21, WDR3, UQCRFS1, DCTN5, TTI1, MRPS25, RPL28, NUP205, INTS8, RAD1, IARS2, BCCIP, SPDL1, KRTAP4-2, NVL, TAF10, GTF3A, COQ3, RPL38, ANKLE2,
ESS2, USP36, TRIAP1, RBM28, SF3A1, DHX15, TTK, WDR46, NOB1, TEFM, PIK3C3, KRR1, H3-4, WDR36, MED17, GPN3, SRP68, ART3, TIMM29, MRPL55, OGDH, KRTAP9-4, GPKOW, GTF3C3, TIMM23,
COPG1, RHOQ, SEM1, SMC1A, HARS1, EIF1AD, E4F1, LSG1, RNF20, WDR24, ILF2, NDUFAF8, NAA35, OIP5, TMEM242, CWC22, SETD1A, FBXO42, SBNO1, OTUD5, MRPL42, ATP5F1B, NCAPH2, POLRMT, PPP2R2A,
TBCD, RAB7A, CNOT7, DOHH, PNO1, CFAP298, TLK2, MRPS16, NME6, TUBGCP5, NFRKB, AP2M1, POLA2, GTF3C2, ATP5PB, MTPAP, GTF2H2C, NOTCH2NLA, UTP11, NCAPD3, TBC1D3F, SFSWAP, TIMM22, HINFP, PGAM4,
NELFB, UTP25, TIPIN, PLGLB1, RBM25, ATP5ME, DDX41, DCTN4, RNF113A, COG3, AP1S2, ATP6V1G1, TAF13, DYNC1H1, ALG14, EIF1, PTCD3, ISCA2, TUBG1, RAE1, DNM2, FXN, HNRNPC, IPO7, RPAP2,
NOP2, AKIRIN2, NXF1, EAPP, ATP1A1, TOMM40, VHL, HAUS6, GFER, ELP4, ACTR8, FERMT2, HMGCR, EWSR1, TIMM44, MRPL53, FSAF1, CTU1, GTF2H4, ZNHIT3, LARS2, HYOU1, PSMD2, POP4, MCM3,
SRP72, WTAP, BOP1, MRPS30, MRPL19, BNIP1, DHX8, EFR3A, LCE2C, EXOSC7, PRMT5, RPP40, OSBP, ZMAT2, MRPL39, RPN1, STXBP3, TTI2, ITGB5, MASTL, CCND1, ELP3, PRPF18, ATP5PD, EXOC2,
SMARCE1, NMD3, RARS2, H2BC15, SENP6, ZNF492, TRRAP, ACAD9, GPS1, WDR5, XPO5, KRTAP5-11, MRPS2, MRPL28, ZNF638, ATP6AP2, UBE2NL, TFRC, PMPCA, USP9X, DDX39B, COX17, SLC4A7, EXOC3, SRSF10,
MRPL40, EMC7, LSM6, CNOT1, IGBP1, PPRC1, SSB, MBTPS1, TWNK, BUD13, DPAGT1, SNAPC1, GTF2H1, PSMD1, PSMD14, MAD2L2, UQCRQ, RMP64, RPTOR, UBE2D3, ATP5MK, LCE2A, MTFMT, UBB, PSMC1,
PNN, CHMP3, SMARCD1, H2AC15, RPL7, ACTR3, CCNH, PPP1CA, H2AC12, DMAC1, UQCRC1, ORC4, MED25, MT1H, EIF5, BMS1, NSA2, RBMXL1, PPP1R11, CYP39A1, ABCF1, SNAPC5, LCE5A, ETF1, H2AC6,
ERVW-1, POLD3, TAF6, NPM1, CCDC86, DNAJC11, TRAPPC5, HUS1, NAA20, CCNB1, SMARCA5, TXNL4B, NDUFB2, METTL14, BRD2, SLF2, POLR3K, WDR7, DBF4, NDUFB8, CSTF1, DDX27, SRRM1, NDUFS8, INTS12,
FAF2, MFN1, CHCHD1, NUDC, NDUFB5, SRRT, NELFA, DDX28, NGDN, NDUFAF7, MRPS22, PRR22, MRPL45, FDX1, LAGE3, PRDM10, SLBP, GEMIN4, GEMIN6, YTHDC1, PYURF, ZCCHC9, BUB1, GAR1, BRPF1,
LAMTOR2, SEC16A, MRPL20, POLR3E, RPE, OPA1, RHEB, PNISR, VARS2, H2BC11, TIMMDC1, NOL12, ANAPC2, YAE1, DIS3, MLX, CLASRP, ELP2, POLR1E, EIF5AL1, TTC1, ATF4, H3C13, INO80, NOPCHAP1,
MRPS5, RAD51, H2BC13, RNF4, SMC3, MED7, SLC7A6OS, DHPS, TAF8, AIRIM, BRD4, DDX46, CCDC6, RPS10, LCE2D, DDX24, MRPS27, MRPL18, COX5A, LIG3, GNL2, ZNF207, CELSR2, PPIAL4G, GBF1,
TIMM50, VPS37A, SLC25A3, LAMTOR4, COX5B, MRPL10, MRPL16, ATP6AP1, COXFA4, CACTIN, UBA3, LIN52, TFB2M, DNAJC8, MIS12, DICER1, TIMM13, SAMHD1, RPL7A, PTPN11, ALOX5, KAT5, ILK, MPP2, PABPN1,
RMI2, ADAM32, NPAT, CHMP5, NOM1, CLTC, MIB1, DNTTIP2, CENPO, AP2S1, WNT6, DDX52, NUP54, PPP1R10, PKN2, NUDT4, POLA1, MRPS35, YPEL5, CHD1, TMEM126B, LGALS9, LRR1, ATXN10, KRTAP19-7,
HSPA5, COQ2, CHD8, DGCR8, UFL1, SNRPB2, ATG9A, AURKA, TM2D3, H2AC17, WDR59, FBL, METTL17, COX7B, ZNF593, URB1, NMT1, ARMC7, PGS1, ZNF486, ZNF511, VPS52, HIRA, SEC61G, DMAC2,
UBR5, PRP4K, MRPL27, MRPS28, ICE1, GTF2A1, CHORDC1, FBXO5, ZC3H8, HSPA8, FARS2, PCDHGA1, EIF3C, SURF4, NDUFAF4, COX11, MCM10, ZRANB2, TRMT10C, PARS2, NDUFA10, NDUFB1, H2BC8, MRPL4, SARS2,
AKR1B15, RNF31, H2AC11, VDAC1, PPP1R2, MT1E, PA2G4, PET117, GTF2F1, ATF7IP, COQ4, MRPS31, TFB1M, CCDC144NL, PSMB1, GABPA, MAP2K7, WBP11, ARHGAP11B, GGTLC2, DROSHA, EGR2, SMARCB1, EXOSC9, MMS22L,
SYF2, PRPF3, MRPS33, ALKAL1, PRKRA, CDK12, DHX35, EIF4B, EMC3, RABL2A, RBBP6, H2AC16, ECSIT, TUBGCP2, ANAPC11, VPS13D, MCRS1, TRIP13, MRPL15, TNPO3, VMAC, ZNG1C, CCNC, BRCA1, RPL10,
XAGE3, PCF11, WDR55, MRPS6, SREK1IP1, PNPT1, HAUS8, WDR25, IBA57, TELO2, OS9, CRCT1, LDHA, USP8, MED19, SCD, RMI1, PPP1R7, C12orf75, ZMYND8, SUGP1, SRSF11, CYCS, ELP5, ATRIP,
FAM32A, GEMIN7, PNMA6A, COX10, BPTF, RAD23A, TMEM184C, UGT2B28, STK11, PPHLN1, FH, PCM1, RANBP1, DHX38, BORA, FANCM, CCDC59, UQCRB, ANKRD52, AATF, RPIA, RAD51C, KANSL3, RMP24, RAD9A,
KRTAP9-2, ATP6V1H, SNRNP40, POM121C, POTEI, SLC25A41, ZFC3H1, CIAPIN1, CSNK2B, VPS35, MATR3, MZT2B, COA3, COA6, SHQ1, GINS3, BACC1, PTH2R, KRTAP19-3, PPIL4, CMPK1, CRKL, UBC, LY96, GSTA5,
SART1, SNX6, ARGLU1, GABARAP, DARS2, ALG11, ARID5A, NUP98, WARS2, ARHGAP11A, KRTAP5-3, TMEM183A, CCAR1, MRPL22, CEBPZ, NXPE1, CAPZB, PRADC1, CCDC74B, DSN1, PTPA, THAP1, DNAAF10, RAMAC, CENPQ,
DDX23, ARPC2, EXOC1, MTG1, KCNJ9, GON4L, CHMP7, EEF1B2, KDM5B, UTP14A, SLC25A5, RBM8A, HGS, C14orf39, CDC37, MRPS23, RAC1, PGGT1B, CTDNEP1, ZNF143, PABIR1, PTK2, MRPL11, RPAP3, RNF148,
MRGBP, SMCHD1, CHCHD3, ATP6V0B, PPIL1, NDUFA5, SMG5, MRE11, SRCAP, RPRD2, TMEM258, CENPP, LRRC37B, HIGD1A, FASTKD5, SGF29, IKBKG, CAD, NUP153, FTSJ3, U2SURP, MOCS3, STAT3, TRMT6, ELK1,
TSEN15, SPG21, CCNYL1, TRIP12, MED20, ZNF830, POP5, RBM42, CCNL1, GAK, TBK1, RAD21, ZC3H10, INTS15, TAF5, OTOP1, BTBD3, H4C9, CAPS2, CARS2, VPS53, SRP9, SNAPC4, MRPS26, SNRNP35,
ADAMTS2, BLM, TPI1, FAM133B, ZNF20, BAZ2B, ADPRS, ALG13, RSAD1, KRTAP13-3, UBQLN4, VMA22, AGR2, PSG2, H2AC14, EIF1AY, LACC1, ARHGEF9, H2AC18, NUFIP1, CFAP20, MYG1, ANKRD11, LAMTOR5, GEN1,
PARP11, MAN2C1, FBXW11, AMACR, DYNC1I1, PSMG3, DDX55, ISM1, MRPL48, SOD2, ZNF730, RPP14, ICE2, PABPC1, SFTA2, WAPL, ASCC3, TM2D2, SKA1, ASIC1, SCO2, MED21, CHTF8, FASN, SRFBP1,
RPN2, ORC3, GLE1, PTMS, PRPF40A, EMC2, CEP290, NCF1, LTV1, VBP1, RBBP7, DPH1, GMPS, TTF1, LIMS1, PPA2, DIPK2B, VPS28, KLHL9, FFAR2, KLF10, DEXI, TAF1, TDRD10, MCMBP,
TERF1, IDI1, COX7C, NUP58, TBP, MAEA, ORC5, PDCL2, LGI1, STT3A, CTU2, HNRNPM, MRS2, AK3, NAA25, GTF2H3, NFE2L3, RTEL1, ROMO1, UBE2L3, PTPMT1, UBAP1, GFM1, GABPB1, NOL11,
MRPL1, POLR1D, PAPOLA, RPUSD4, RALYL, IL3RA, EPN1, RPEL1, KLRF2, PIGC, PABPC4, MRPL49, GLYR1, ACKR4, ZBTB11, KNL1, TAS2R10, NPHP3, MVK, BRWD3, METTL3, MAX, MED18, TRAIP, DYNLL1,
KDM1A, RIDA, MED16, PSMF1, DENR, ITPR2, BSN, POLG, VPS36, ADAT3, MYH9, SPATA17, GTF2IRD2B, COPS4, BMAL1, TUBB2B, TIMCC, RIOK2, CLUH, KANSL1, LMNB1, SLC35B4, MORF4L2, SEL1L, RFPL2,
FES, XRN1, FBXO24, CSH2, SLC25A51, TRMT11, C6orf89, DCAF12, ATG10, GUCA1C, ALDH9A1, CUL1, POLI, CYP2D6, ASIP, RNF168, UBA5, SLC25A1, NUP188, YJU2B, CMTR1, ALDH16A1, H2AC20, MRPS24, INHBE,
VPS4A, MRPL2, COX20, EIF2AK4, NUP107, MIS18A, H2BC6, EFHC1, PDE12, RBFA, USP37, DLD, SETD2, NDUFA1, RNASEK, GEMIN2, STRADB, AUP1, KLHDC8A, DCTN2, PABPC5, RNF40, RELA, PIK3CD, PSMC4,
ACTR5, H3-3B, ANKRD22, CDH17, NDUFS7, RAD50, SRC, ZC3H13, BTF3, NRTN, GCSH, CSTL1, HBS1L, ACOX1, TTC19, ADSL, IGLON5, TRAPPC13, BIRC6, PRR13, MPHOSPH8, KRTAP5-5, RRP15, DUXA, CENPL,
RHOG, SCGB1C1, DMAP1, IMMT, SATL1, TMEM167A, MED29, RPL22, RHOF, LIN9, TRAT1, LZIC, SKP2, FAM168A, ARHGAP6, ATP5PF, ACTB, MCL1, ZNF471, INTS1, ZFX, MRPL52, PGBD3, CCND3, TRMT61A,
MRPS10, INTS14, SSBP1, TAF3, LILRA4, PARL, KRT4, OXA1L, ISLR2, GSTA1, PRRC2A, ACOT6, UCHL5, STRAP, PCYOX1L, ACR, CDS2, CCDC152, AHSA1, BTF3L4, CFAP410, MRPL12, HSD17B10, HCCS, GOLT1B,
SDHD, ELP6, C16orf90, EBNA1BP2, C11orf42, SLX4, NUP35, TTF2, EHMT2, AURKAIP1, CCDC178, DYNLT5, ERBB3, MTERF4, SURF6, NUTM2F, RNPS1, TSEN54, FAM91A1, UBE3D, ING3, MVD, MRPS18B, PRPF4, MRPS17,
YIPF5, COX18, ZNF501, GADD45GIP1, TAS2R50, TMEM273, FNBP4, LYRM7, MAGEB5, PIGK, NUMA1, VPS50, TARDBP, PHF12, MLST8
